# Up-Regulation Ido1 Limits Cd40-Stimulating GSE130679 1

Organism: Mus musculus
Source: Enrichr library RNAseq Automatic GEO Signatures Mouse
Set type: genes differentially expressed between conditions of a GEO RNA-seq study

Up-regulated or higher (250):
1700024J04Rik, Acss1, Acyp2, AIM1, Ankrd55, Apol10b, Apol6, Apol7c, Aqp7, Asb13, Azgp1, B230307C23Rik, B2m, BC023105, BC064078, Best1, Bst1, C1ra, C1s2, C2, C3, C4b, C4bp, Cadps2, Casp1,
Ccl19, Ccl19-ps4, CCL21C, Ccl5, Ccl8, Cd274, Cd74, Celsr3, Cfap119, Cfb, Chadl, Ciita, Clca2, Clic5, Cmpk2, Col7a1, Coq8a, Cp, Cpne3, Cradd, Csprs, Csta2, Cxcl10, Cxcl11, Cxcl12,
Cxcl5, Cxcl9, Cybb, Dbp, Dtx3l, Ecrg4, Efhd1, Lbp, Eif4e3, Enpp4, Hlf, Epha4, Erap1, Fam221b, Fcgr2b, Gbp10, Gbp11, Gbp2, Gbp3, Gbp4, Gbp5, Gbp6, Gbp7, Gbp8, Gbp9,
Gca, Gm10045, Gm10297, Gm11847, Gm12185, Gm12250, Gm12643, Gm13835, Gm14410, Gm16199, Gm2026, GM20425, Gm20547, Gm28042, Gm3512, Gm38393, Gm43302, Gm43802, Gm4841, Gm6710, Gm8050, Gm8108, Gm9892, Gpr26, Gprasp2,
Gsdmd, Gvin1, Gvin2, H2-Aa, H2-Ab1, H2-D1, H2-DMb1, H2-Eb1, H2-K1, H2-M3, H2-Q10, H2-Q4, H2-Q5, H2-Q6, H2-Q7, H2-T10, H2-T22, H2-T23, Hao1, Herc6, Hmcn2, Hoxb7, Hoxd3, Hp, Hsd11b1,
Icam1, Ido1, Ifi206, Ifi213, Ifi47, Ifit2, Ifit3, Igtp, Iigp1, Iigp1c, Impdh2-ps, Insrr, Irf1, Irf4, Irf8, Irgm1, Irgm2, Klf4, Klhl4, Lcn2, Ldhd, Lgals3bp, Lhx8, Lnx1, Ly6a,
Ly6c1, Mblac2, Mcoln2, Mpeg1, Mplkip, Mrc1, Ms4a4d, Msr1, mt-Nd3, Mzt1, Naip2, Nat8f1, Nek4, Neurl3, Nlrc5, Nos2, Noxo1, Nr1d1, Nudt12, Nudt15, Oas1c, Oas2, Olfml1, Or2v1, Otud1,
Parp11, Parp12, Parp14, Parp9, Pfkfb3, Phf11b, Phf24, Phyhipl, Plaat3, Plagl2, Psmb8, Psmb9, Rab30, Ramac, Rarres2, Rasgrf2, Rbm15, Rnf213, Rpl9-ps6, Rsad2, Rwdd3, Saa3, Samhd1, Scd4, Scn3b,
Sema3g, Serpina3f, Serpina3g, Serpina3i, Serpinb1a, Spic, Serpinb9, Slamf8, Slitrk4, Snx10, Xdh, Sp110, Sp4, Ssc5d, St6galnac5, Stat1, Stat2, Stk32c, Syt2, Tap1, Tap2, Tapbp, Tc2n, Tgm1, Tgm2,
Tgtp1, Tgtp2, Tifa, Tirap, Tlr2, Tmod2, Tmtc1, Tnfsf10, Tob1, Trim21, Trim5, Uba7, Ubd, Ugt8a, Vcam1, Vma21-ps, Yaf2, Zbp1, Zc2hc1c, Zfp185, Zfp30, Zfp503, Zfp953, Zfp968-ps, Zfp992

Down-regulated or lower (250):
Kcnip4 Gm13464 Tymp Alas2 Ndufb4 Dmkn Gatd1 Tnfrsf4 Mogat2 Trnp1 Gm5430 Cops9 Lipc Gm9719 Cldnd1 Ccl4 Tmem220 Pigb Ncf4 Slc25a12 Gm9493 Gm14176 Aplp1 Klk8 Myom1
Efhc1 Gm5507 Pin4-ps BC025920 Tatdn1 Gal Hbb-bt A430005L14Rik RP23-457I3.2 Gm7902 Gm7027 Duoxa1 Gm5523 Tmem254 Eef1akmt1 Gm28438 Ankrd1 Tnnt2 Rps2-ps10 D630003M21Rik Gm10268 P3h2 Rad51c Gm2606 Spata2l
Mfrp Gm4691 Ogdhl Kif5c Nmnat2 Ptdss2 Gas2 Gm6421 Gm13456 Cd80 Tbx20 Hhipl1 Kcna6 Svopl Gm29666 Fam181b Zfyve21 Cd68 Prune2 Sirt4 Epor Gadd45gip1 Gm5388 Gm5977 Gm29394
Gm10689 Itga8 Dnajc15 Ubxn11 Actc1 Sh2d4b Pcdhgb8 Hectd3 Zfp784 Ngfr Cwc22 Gm6065 Gm6139 Apon Gm29609 Apbb1 Acsl6 Gm12017 Gm17205 Gm15599 Plag1 Gm12403 Lars2 Slc15a2 Rerg
Tmem267 Ccdc68 Gm9164 Efnb3 Sf3b6 Pla2g4c Cmc2 Gm5124 Rpl27-ps1 Gm4609 Wdr86 Fhdc1 Lrrc75a Lurap1 Bloc1s3 Gm18537 Acyp1 Srr Fcer1g Ankrd13d Immp2l Adap2 Gm8825 Rorc Gstm5
Rbp1 Hba-a1 Defb42 Dlk1 Gm9081 Raet1e Tmem256 Dnmt3b Cox7a1 Gm8250 6430550D23Rik Sft2d3 Slc6a2 Mrpl23 Gm8730 Ccdc171 Gm16238 Gm2451 Gm8100 Gatm Atp6v0e Gm5141 Gm20900 Cdkl5 Trappc2l
Rpl21-ps10 Agk Tcf24 Sucnr1 Kctd21 Hsd3b2 Tmem120a Tgfbr3l Gm30023 Sap25 Gm20431 Zfp2 Gm12912 Prkra Ly6h Plcxd1 Gm14584 Anapc13 Stx1a Psg29 Adam22 Gucy2f Gm10406 Dock5 RP23-419K14.11
Lgr6 Cd300lb Gm4724 Lrrc56 Stac3 Cacng1 Ethe1 Ccnjl Adm2 Gm5931 Add2 Etfb Zcwpw1 Acap1 H60b Kcp Gm11263 Sms-ps Hba-a2 Calr3 Srp14 Bmp3 Gm8783 Foxf2 Gm5160
Itgal Dbndd2 Ppp3cc Kif5a Dusp14 Rtkn2 Tmem81 Zbtb8a Pgam1-ps2 Tigd5 Gm8203 Gm16042 Gm15801 Actg-ps1 Acp5 Kcnd3 Rida Ttll11 Areg Ang Ramp1 Cobl Gm1972 Cars2 Nudt2
Tm6sf2 Bex3 Slirp Tmem37 Amz1 Bmal1 Sema5a Ndufc1 Zc3h3 Pla2g4b Hbb-bs GM42641 Gm4734 Endog Arhgef19 Rph3al Serf1 Eif4a-ps4 Commd10 Zfp105 Gm6611 Gm5069 Smarce1-ps1 1810009A15Rik Fgd3

Study: GSE130679
